Organism: Homo sapiens
Source: Enrichr library HDSigDB Human 2021
Set type: gene signatures collected for Huntington's disease research
Resource: https://www.hdinhd.org/

Genes (31):
BAZ2B BCL11A CHD8 CKB CST3 EGFR FMNL2 GPM6B IGF1R MAP2 MAP4K4 NEDD4 NEDD4L NFIA NOL4 NRXN1 PBX3 PENK PHF21A PLP1 PNISR PTPRS PTPRZ1 SLC1A2 SLC8A1
SLIT1 SLIT2 SOX6 TOX3 TTR ZBTB20

Set: Genes Down-Regulated In Migrating Neuroblasts Of zQ175DN Vs WT PMID32681824
Study: PMID:32681824
